Silenced gene: GFPT1
Species: Homo sapiens
Database: CM4AI KOLF21J CRISPRi Gene Perturbation Atlas, Harmonizome

Up-regulated genes (199):
AP3B2 ELFN2 TXN2 SERPINB2 PAX9 MYLK2 EMP1 LCN1 GOLGA8B AQP8 PTGIR PKLR NPAS4 LMO1 CDT1 NPR3 COX7B2 HCRTR2 SPINT4 ARID3A IMPG1 LOC122526780 PLA2G2A ASB4 PRAME
LILRB1 RGS9BP NUTM2B PHYH COL11A2 DENR MTNR1B CD22 KISS1 PTTG2 CMTR1 C9 MYH8 CHRNB3 RPL36AL PLIN1 GPR50 OR2A5 PABPC4 LRRC52 WNT1 MSL2 UGT2B15 GPR101 ANKRD40CL
TMEM260 C13orf46 ZDHHC11B WDFY4 RGS8 SLC13A2 SPATA46 LOC124903372 DYNAP SUPT20HL1 HES3 MKX HSFX2 TEX26 FAM90A12 TREX2 OR1R1 NUTM2F PGA5 CNTF SACK1B SIRPG EEF1AKMT1 TNFRSF6B ART1
TTR PLPPR3 CMTM2 SGCZ CSTL1 PRR35 SBSN MAL NDRG2 SVIP GABRD CTXND2 HES4 TBATA MYMK FBXO2 TNNI2 MYH6 PASD1 MYH15 LANCL3 UBA52 SYCE3 WEE2 C1orf232
KCNMB4 MBOAT4 SP9 SLC28A3 IGFL4 CD5 LCK RHOQ A2ML1 MRPL36 SRGN QNG1 POTEJ KIF3B CDKN2A MAGEB3 KLK11 MOS CLDN5 CCDC87 NOTUM CYP2C19 TSKU AQP7B CACHD1
GNGT2 POLR1F CCDC88B BNIP5 MEAF6 OR8H1 SLC5A1 ALS2CL APOA5 ATP5MC3 CTAGE1 OLIG1 NAPSA RSPO1 ARR3 KCNJ16 EXOC1L AMELX AMIGO1 GRAP MAGEA2B INSRR ZNF451 EPHB2 GRHL3
FCAR GPR35 FCMR FSHR MBD3L3 KIF17 SLC46A3 EIF2S2 HAVCR1 TEX13B FGL1 GPR179 SNX20 SUSD5 MCAT GNGT1 RPUSD2 SLC17A3 GPHB5 CYP4F12 DRICH1 ABCC12 GABPA CLRN2 PDILT
SMCO1 FBH1 SIGLEC1 KCNK9 LRRC28 SPDEF IL1B SLAMF1 FAM25G URM1 UPK3A SHOX2 OTOF PDE6C VSIR TRMT112 LRRC61 ZNF441 SCGB1A1 TRIM50 GATA5 KCNE1 TM4SF1 B4GALNT1
